# Negative regulators of Wnt signaling in HEK293T, Wnt3a conditioned medium 5.0 %

Organism: Homo sapiens
Source: BioGRID ORCS
Library: CRISPRn (Cong, 2019) (CRISPRn, knockout, Cas9)
Format: Pool, phenotype screen
Genes scored: 17986
Analysis: RSA
Hit criterion: Score.2 (p-Value) < 0.05
Study: Ji L (2019), PMID 31519875

The authors used an STF-GFP reporter to screen for cells with high Wnt signalling, then looked at genes depleted in this population suggesting KO of the gene results in high signaling and the gene normally functions as a negative regulator or WNT signaling.

Hits (3854):
ZNRF3, CSNK1A1, NF2, AXIN1, AMOT, DCAF7, PEX26, PRODH, RBPJ, SF1, SMARCB1, CNOT8, ENO1, ZNF777, SAV1, HSPA13, PHIP, UBE4B, CLTCL1, SUZ12, OXLD1, EIF4ENIF1, PIAS1, SEC14L2, CTAGE9,
DENR, BCL11A, AKAP8L, CCDC116, SOX10, ING3, AIFM3, SMCHD1, DNAJA2, CRYBB3, DDT, MVB12A, EIF1, APC, CAPZB, SLC4A9, RERE, BABAM2, USP7, SLC25A39, TBKBP1, TNPO1, DGCR6, KAT2A, UPB1,
TSC2, ERVV-1, ADA2, TMEM161A, UQCR10, SINHCAF, NUP58, JOSD1, ESPL1, MFNG, AXIN2, PCBP2, LAMTOR2, POLR1H, FSCN2, UBE2D3, PHF6, IFI30, SLC25A19, MRPL22, SLC26A11, FMC1-LUC7L2, COX6B1, GET3, PITPNB,
TEPSIN, BAHD1, CEP131, CCNP, NPTXR, AP2S1, FNIP1, NPLOC4, JSRP1, SUPT20H, TRPS1, EMID1, IRF2BP1, SLC25A1, VPS41, EWSR1, FAM167B, CRKL, IWS1, AGO2, DDA1, ENDOV, FAM110B, VAC14, PLVAP,
TM6SF2, CDK5, SLC25A18, SENP8, APOL6, HSPB9, EXOC7, HSCB, SLC25A17, RNF2, UBR5, ACO2, RPS16, CRB3, SDF2L1, SYN3, LRRC45, TJAP1, CASTOR1, DDTL, PUM1, GSTT2B, VGLL4, PAQR8, CHMP2A,
ELAVL1, TRAF2, COX7B, TMEM235, ELOF1, FOXC1, CTBP2, GGT5, PNRC1, APOL1, MRPL40, NDUFAF8, PSMD4, IMPACT, ACER1, PCGF1, CDC37, OCEL1, KDELR3, SCPEP1, SDHAF1, PRR14L, TMEM266, NOP16, SECTM1,
NBN, EXOSC7, RPS19BP1, TECR, MCMBP, PTPN23, VPS18, H4C3, PCGF5, H4C15, H4C14, SUN2, GJC2, SPC25, ATN1, TRMT112, URI1, HAP1, MED26, MICAL3, VPS39, SLBP, TSLIG3C, NRN1, LARGE1,
HCST, VCF2, CTAGE4, CHMP3, VPS33A, EMC1, RSPH4A, NCOA6, ATXN7L3, GP1BB, RGL4, PRTG, PPP2R3C, MED13, OSBPL7, PITPNC1, YME1L1, PCDHA13, DNAJB13, ASCC2, YDJC, BRD7, H3C10, MIPEP, L3MBTL2,
PGS1, YPEL1, PIWIL3, GADD45B, MBOAT2, CCT3, KRTDAP, DUS1L, CCDC74B, MPHOSPH8, NCF4, EZH2, UVSSA, FRG2B, SMG8, CDR2L, GNPTG, RASSF2, UBA5, COA3, PTBP1, TAOK1, ERLEC1, ZBTB24, ADD2,
KRT15, SLC25A10, KRI1, ZDHHC8, IZUMO4, CELF5, ENY2, DPF2, BIRC2, DET1, PCDHA12, MIS12, DDX5, HORMAD2, SYNGR1, BRCC3, DNAJC7, MAGEA8, GTF2H5, USHBP1, CALR3, PTPRZ1, RBM12, CANT1, TACC2,
TMEM121B, CNOT2, LTO1, SEC14L3, MRI1, TSC1, SUGP2, APOL3, ZMYM2, NDUFAF4, GFUS, RALGAPA2, CAP1, MBD3, DARS2, HAS3, DCUN1D3, CCDC124, PPP1R15A, FAM174C, MCHR1, DAXX, HAPLN4, PET117, PNPLA1,
DBF4B, NUDCD2, KANSL1, VTA1, DMKN, UST, MTF2, CCDC157, EXOC3L2, BICRA, NIPSNAP1, ANKS1A, RD3, MAMSTR, DRG1, MAMDC4, RTL8B, RNF103-CHMP3, SLC30A1, FBF1, SERINC1, SLC38A10, CHORDC1, ATP5MGL, CHSY3,
ARID3C, ARG1, ACTG1, 43713, SSR2, MRPS11, GPR143, BID, SPPL3, SMIM3, NDUFA3, TACO1, SERTAD2, REEP6, MFSD12, PRRC2A, HPS4, DMAC2, CUEDC1, INTS12, SIPA1L2, OPRPN, DDAH2, SOX11, SLC66A2,
EARS2, BABAM1, TET3, SF3B5, CEP43, TMEM200A, CARS2, TIMP3, NKAIN4, RPE, SERTAD1, GINM1, ARID3A, ABHD17A, HYPK, PCYT2, HDGFL3, RNASEH2B, RPS15, IMP3, SRP68, UPF3B, CYRIB, LIN54, KLF2,
PYCR1, MROH6, TAF10, MRPL17, EDC4, MEF2B, BORCS8-MEF2B, DTD1, COX5B, MRPL41, TMEM101, MRPL28, PLEC, C6orf89, USP48, HS6ST2, KRT38, MRM2, NMT1, SOX4, PLSCR5, ZNF99, BECN1, COX16, PPM1G,
GDE1, DERL3, C22orf15, FAM20A, LMNB2, KLF16, RTN2, MORN3, BRD2, IGFLR1, TRAPPC3L, ZNF282, FUT1, CDC42EP1, FXYD3, PHOSPHO1, H2AC8, TSPOAP1, CDS2, APOBEC3D, MLF2, SBSPON, ZG16, GTF3C1, LHFPL7,
ZNF185, CTNNA1, APOBEC3H, PRPF31, KIAA1614, HIRA, CCNG1, GTF2H3, SF3A2, UBE2D2, SMTN, EFTUD2, SYF2, SCAMP4, UBE2Q1, H3C2, DISP2, KRT5, COMT, CTNNBIP1, DENND6A, LAMTOR3, NFYA, BCL2L13, NKAPL,
VCP, LOXL4, FSTL3, FAM163A, CD22, GATAD2B, KHDC4, MAFF, PRCD, TSPAN16, GGA1, SFI1, NIPAL3, STX10, AP1B1, IRF2BP2, SSU72, MCRIP1, RUNDC1, LATS1, MCEMP1, TMCC2, ENTHD1, FAM217B, MEX3D,
PLIN4, MEIS2, GGN, ZNF492, MED8, NPB, ACOX1, TMEM258, MB, SYCE2, JAK3, SGF29, RARS2, APOL5, NELFA, LIMK2, PCDHA4, SLC30A9, CSH2, MED24, TINAGL1, MCAT, TUBGCP2, SSBP4, KRT6B,
XKR8, OOEP, DICER1, MICALL1, ESCO2, P2RX2, CD320, PET100, CLPSL1, WDR83, LY6E, GHDC, TBC1D7, FAAP100, FAM229B, SUPT7L, UQCRQ, H1-1, CCDC71L, NUMBL, TMC4, ANKRD11, MTMR3, DCTN5, EIF2B3,
TNNT1, XRCC2, MAP3K3, H2BC5, TSC22D3, TP53, MED18, ECSIT, PTOV1, CIZ1, RBM14-RBM4, STX7, TRAF3, UQCRB, MXRA7, EVI5L, UNC13D, SACK1E, TMEM94, RPL27, KRTAP3-3, ANKRD52, XRN2, MCUB, MTFP1,
CDH2, ISOC2, ADGRG6, CEP95, CEP89, NARS1, NANOS3, LSM10, DNAL4, GFM1, NDUFS5, PRR7, CATSPERG, DGCR2, TMEM182, RPLP0, TFAP2C, ABCA7, LYPD5, EDF1, EIF1B, MLX, CTBP1, NGDN, SLC38A12,
KLHDC8B, MAGEA1, SHC1, DTNBP1, SYNGR2, USE1, EXOC5, CEP290, HELZ, TRIOBP, AKAP7, RPL35A, NARS2, FADS6, CSNK1G2, FAM193A, ZNF70, LRRC46, RILPL1, TFAP4, 43525, COX19, GOLGA6L1, CRYBA4, SHISA7,
HNRNPA1, MN1, FDX2, RBBP4, PDS5B, MBD3L2, GDF1, TICRR, SRP9, SUPT5H, CLTC, ZC3H3, COPB2, XRN1, HDHD5, CSHL1, CHURC1, PRAME, TROAP, CCN3, PCGF3, LRRC75B, XPO5, POLR1G, 43717,
UBP1, TEAD3, SLC52A3, EIF5A, EIF3L, DOCK6, B4GALNT2, RFNG, HIVEP1, KCMF1, MRPS6, TMC8, CRYBB1, MGAT3, TMEM100, RGP1, MICOS13, FH, CARNMT1, SEC14L1, TMEM59L, RRAGC, NFKBIB, TSPAN7, PHF23,
SRSF6, ZBTB2, GSTT2, METTL16, ZNHIT2, LRP3, RASIP1, ROMO1, MTERF4, RHBDF2, IMMT, ZFAND5, CEP295NL, PRMT7, ABHD8, FAM217A, CPSF1, AADAC, MCOLN1, ISYNA1, ATXN1, CRYBB2, ERLN, GTPBP10, UFD1,
MED12, MKS1, MYCT1, ATP5PD, CCN5, ERO1B, ALDOA, YEATS4, CRACD, FBXW9, ABRAXAS1, DDX41, FOXRED2, IL27RA, LMBR1, FTSJ3, RASSF7, QTGAL, CCT7, NACA, RBFOX2, TCN2, ABCC1, NDUFB4, AFMID,
RPS20, PDE6G, OLFM2, NKIRAS2, TTYH2, CTNS, ZNF397, MRPL14, ATP5MF-PTCD1, PTCD1, SMIM7, ONECUT3, APTX, SPTBN1, TIMM44, NAA20, CHMP5, RIMBP3, ATG5, MRPS23, NOL12, KCNC3, STMND1, SUN5, FERMT2,
FAM184A, LUC7L2, DGCR6L, ADAM11, GH1, AVEN, USP31, WBP2, PKM, KRT36, RAB11B, NDUFA1, RPS8, TNPO2, NPW, SCARA5, YIPF5, AP2M1, TSSK2, C6orf136, TMC6, H4C12, H4C11, ARC, WNK4,
TRIM15, ORC6, ZNF750, DYNLL1, CYTH4, NPAT, GARS1, SRRD, ACBD3, ADAT2, CDK8, SORCS1, IL20RA, NTN5, CD7, LYL1, TMEM69, TOPBP1, PRAMEF10, COA5, YIPF2, TNRC6B, KPTN, AZI2, FMNL1,
USF1, NUTF2, ARL17B, ARL17A, KIAA1143, UBR1, CABP7, PNPLA2, GFY, MPV17, ADTRP, USP10, RSPH6A, GALR2, AK2, AP1M1, PRPF38A, SARS2, HRC, PRKCB, CNP, SGCD, MIOX, DHDH, ATP6V0B,
TUBGCP5, TMCO4, GAPVD1, TMEM190, RAD9A, EAPP, ISL2, DCTN1, TIMELESS, BRIP1, MAFA, CIAO2A, OSBP, AAGAB, PISD, TRMT61A, TADA3, MRPL54, CLDN5, GRIK5, ACTN4, CEACAM3, ATP5MC1, YJEFN3, FAM234A,
TBXT, CAPZA3, AMH, SMARCD2, MAK, LINGO3, TSEN34, TIPE3, BUD23, ARVCF, ISX, E2F3, NBR1, ACBD4, CARD10, IL12RB1, CYP4F2, ABRAXAS2, PLA2G6, DENND1C, KRT13, SRP19, EZH1, GPHN, GPR137C,
BEST2, NDUFA13, FLCN, SEC14L4, TSEN15, GTF3C5, TAS2R5, CYP4F11, MED15, SEC61A2, EXOSC8, SPRY2, CPAP, RIPPLY1, FRMD1, MTCL3, GRN, PUS7, PRKACA, LHFPL5, GOLGA6B, MIDN, C2orf69, SERPIND1, GTF2A2,
BHLHE23, LRRC25, GALK1, CRYL1, RCC1, UFSP2, MOB3A, INSL3, GUCD1, TNFAIP2, RHBDD3, ANKRD6, VMA12, CEP162, CLDN3, CACNA1A, FLT3LG, NFIC, AP1M2, APOL2, CBX6, SMC2, CFDP1, DENND4A, TMEM14B,
ODAD3, CHCHD10, SIN3B, ADAMTSL5, PHACTR3, PPP4R3B, EFS, ARID2, ZNF763, CD37, SNRPC, PPA2, DSCC1, SLC35E1, DBP, GOLT1B, THOC2, SMPDL3A, SIPA1L3, HSF5, PACC1, PYY, HLA-C, SHCBP1L, PDGFB,
GARRE1, UPK3BL1, ZNF609, HES7, ANTKMT, GSDME, BCAP31, CHMP6, MRPL21, JUNB, STK40, NKAIN1, GDPD1, ATP6V0D1, LUZP2, NBPF10, UQCC5, SURF6, LIMD2, IGFL4, KIAA1671, CARD8, SLC5A8, HJURP, LY6G5B,
SLC39A11, PSMC3IP, SCAND3, TRDN, PPP1R14B, ADAM19, DUSP18, XRCC3, TMEM244, KLHL12, MAP3K21, FAHD1, CLDN11, GPI, SLC17A7, NDUFA7, CCDC24, TMEM132D, KRTAP4-11, PPCDC, CCDC40, MLIP, MAPK13, CCDC166, MEX3B,
TFB2M, BLTP3A, RGMA, CCDC51, BPIFA2, CALD1, MTRF1L, KRTAP9-1, C19orf38, NSUN4, CLDN20, LENG1, CENPI, TTC9B, PPM1E, ADAT3, VPREB1, SPMIP7, GLB1L2, SLC25A41, TCEAL6, TMEM231, HLA-DMB, KRT35, DCAKD,
GEMIN2, GTF3C6, RMI2, ANAPC15, PRELID1, RSL1D1, TRAF3IP3, DNAJB6, SCGN, BPTF, H3C14, H3C15, SLC5A1, COX6B2, RAB37, DCP2, KLHDC8A, CGAS, C19orf12, TMEM185A, TP53INP2, SLC17A4, CHEK2, TYROBP, RYBP,
ATXN7L1, SCARF2, CYSRT1, PDCD7, HCN2, SUSD2, HEXIM2, SLC22A7, CCDC159, PFAS, ATP6V1F, DPCD, NSFL1C, NPC1, CCT8L2, FBN3, IGLL1, UBXN6, PAF1, INAFM1, AARS2, POLR3G, TYMS, KIF2B, TAC4,
UBALD1, NEMP1, EIF2AK4, NUP54, H3-3B, SNAI2, SPDYE1, SPATA24, TOX2, CCNE1, SAFB2, RACK1, NSUN2, BIN3, LZTR1, ZNF529, SLC25A42, ACAP2, YPEL2, TMEM105, RPL12, MYADML2, SERTAD3, GTF3C4, THG1L,
C17orf67, HIGD1B, TFEB, MRPL9, GPATCH1, TNR, MUC16, CDK5RAP3, UPF2, PDCD10, PTCH2, COL10A1, SLC16A5, DSG4, FMNL2, FAM110C, NKX2-2, XKR3, BBLN, UROD, KRT16, VPS33B, RASGRP3, KREMEN1, PHF14,
YIPF3, MTMR8, SPNS1, NUP210, CSAD, PRL, MGAT5B, CGNL1, ARPC4-TTLL3, SDCBP, SDK2, NPAP1, MCUR1, CDCA8, SLC39A3, SGO1, SYNC, ZNF280B, ADHFE1, PSMB4, H1-5, COX6A1, BAP1, YWHAH-AS1, PTPRG,
APOBEC3A, HSD17B1, NRF1, ABHD14B, CECR2, MAPK1IP1L, GCGR, CACUL1, MAF1, DHX34, ERN1, NDUFA9, UBE2J1, LRRC28, UQCRC2, PI16, ABHD16A, MAPK1, HDAC2, H4C6, CALHM5, ZNF331, PIANP, GAMT, SIGLECL1,
BCKDHB, ZFR2, ZNF329, RPL22, ASF1B, KPRP, NPHP4, MIEF1, RCC1L, EPOR, MSTO1, BIRC6, TBC1D16, NDC80, FXYD5, RFT1, THAP7, B3GLCT, TMA7, UQCRFS1, RGS9BP, FMO5, HOOK2, FLOT1, DAAM2,
SLC41A1, WNT3A, HMGN4, TEX2, H4C8, ZNF292, MAN2B1, TEKTL1, MTMR14, SOX7, CABLES2, NFX1, RANBP10, DLGAP5, CSNK2A2, DNM2, TRMT2A, CCDC9, TST, AKAP1, PPM1F, PPY, PSORS1C2, GPN2, G6PC1,
LPAR2, TRAPPC5, COL5A3, GMDS, SNAP29, CREB3L3, SCML4, DNAH1, H1-4, CST9L, IFT57, TNNI2, MPND, C19orf84, TBC1D22B, EPPIN-WFDC6, DNAJA3, SDHAF4, NFYB, B3GNT3, PPIL2, ADNP, HOXB9, DNMT1, P4HB,
KRTAP10-2, VNN2, HDAC1, BTG1, ABCA8, ZKSCAN3, MCM9, PGLS, CXorf38, CIAO2B, TEN1, SYNE4, CNOT3, UBE2S, SPRTN, BPIFC, CNOT6, CD109, CD83, GOSR2, SGSM1, FAM161B, CCDC74A, ULBP2, LENG8,
GINS3, DAP, GRPEL1, GLTPD2, YWHAH, LSM14A, BTBD9, ACTR6, LDB1, POP4, CAGE1, CDK5RAP2, UNC50, ZNF211, MICOS10, RNF8, CC2D1A, KPNA5, GON4L, DYNLT5, EPX, DYRK1B, DYNLT1, AFF1, COX6C,
UFC1, CSKMT, TEAD1, CACNG2, PIBF1, GDF11, PRMT5, ELP5, CA10, PRR14, H3C3, RBKS, MYCBPAP, SPG21, MAGEE1, VBP1, SLC4A11, ZNF764, ELANE, LYRM2, MSL1, FAM222A, EPC1, NHSL1, PRAMEF16,
NEU1, SHROOM1, WFIKKN2, FJX1, CCNK, SLC35D3, CCDC47, CCDC142, GAB4, MDM2, NUP205, GUCA1A, CIAO3, CNTD1, PCDH9, NFIX, CHP2, GRIK2, MOCS1, FCHO2, SDHAF2, ZNF74, ELAVL3, MRPS7, ID4,
ATAD5, IER2, COLGALT1, MECOM, SIAE, DNAJB7, TIMM10, PIGQ, FKBP1A, SACK1F, PALM, PCNX2, PAN2, ARPC5, LUC7L3, CRISPLD1, FOXB1, MTMR4, ZNF653, STX18, HGS, NOVA1, SPON2, ATG10, TIMM50,
BEND3, THOC7, RNF43, PAQR4, MAP10, GIPC3, ATOX1, ATG4A, RPS18, PVALB, NDUFAF3, VPS72, HAUS3, CCDC149, PTGES3L, ATOH8, SPECC1L, CIDEC, HCRT, RAB5C, CCZ1B, CCZ1, VPS4A, KRT3, NDUFB9,
AGFG1, TULP4, BRD8, SIGLEC10, NPM3, NDFIP1, CCDC93, TOM1, CTXN1, PRPSAP1, RCSD1, TPD52L1, TRIM25, PAQR5, PKHD1L1, SUN3, SELENOO, ADM5, SLC2A11, DEF6, STAT5B, CACYBP, SAMD10, ZMAT5, TCF19,
SLU7, HNRNPUL1, PRRG2, LURAP1, NKTR, MRPL52, MYH9, ZNF699, HDDC3, GNB1L, CRBN, C6orf120, CSNK2B, NFE2L1, TEKT4, GPR32, RBM42, KCTD1, ARIH2, SLC13A3, GSE1, ZNF77, TOR2A, FZD5, PDCD2L,
PDAP1, ZC2HC1A, SMR3A, MYO9B, EEF2KMT, FAXDC2, FASTKD5, TANGO2, RASSF8, CGB5, CGB8, ADRM1, L3MBTL3, HOXB4, DOP1A, NT5DC1, FOXA3, DVL2, PCDH8, NDUFB2, WASF3, ZNF880, SLX4IP, VPS37A, CCDC175,
TRMT1, SLC25A29, RAB40B, RAC2, GH2, MBD3L5, MBD3L4, MBD3L3, ZNF524, COG6, C6orf47, EHD2, GIPC2, EVC, PPDPF, H2AC14, NDUFV1, SENP3, TXNRD2, PPM1A, WHAMM, MTRNR2L5, SNX21, IRF4, KIF3B,
MAFG, ELL, TSR3, ASPSCR1, CREB1, RIPPLY2, ZNF561, HEATR1, FAM76A, COG1, NCOA5, ATG9A, FRYL, CFL1, CES2, TIRAP, SPRY3, SPATA20, DMRTC1, DMRTC1B, TRNT1, CDC40, EXOC2, EPN3, CAV2,
CCDC140, EXD1, FAM153B, FAM153A, SLC25A51, PPP1R3G, MYB, ZNF823, KIR2DL3, ZNF598, CCS, SLC30A2, NCR1, ACP7, RUFY1, ZMYM5, CIITA, COA8, CALCOCO2, URM1, MRPL38, MRPL36, ZNF132, TRIM47, NPIPA1,
TNFRSF18, MRPS35, LONP1, IL25, SFR1, DPPA5, TAF12, GCHFR, CBY1, H2AC6, DLX4, DHX30, GPR108, EED, B3GALT4, DDX49, INTS13, BSG, LPO, SLC24A3, GTSE1, FAM117A, SYCP2L, GABARAPL2, FANCA,
NLRX1, GFAP, TRIM38, FMNL3, TICAM1, ANHX, GLB1L3, RASL10A, ALDH5A1, ZNF865, OLFM1, ZNF14, RIMS1, CEACAM19, H1-2, ZNF44, ZNF205, CDC25A, EEF2, GSC2, PPM1D, UFM1, TRAPPC6A, ELFN2, KDM5C,
R3HDM1, ARHGEF35, ARRB2, TRIM69, XPNPEP3, UAP1L1, SEC11A, DDR2, RPL38, JUP, APPBP2, PDCD2, AVL9, ATCAY, SMARCA4, ZNF280A, PRRC1, AARD, ACSM3, KCNJ16, SLC66A3, CAPN11, KLHL32, PPP2R5C, PIH1D1,
MUC21, HDDC2, SARS1, USP17L21, IFI35, CTDP1, ADGRF4, FAF2, CDKAL1, CYCS, SAMM50, AMER1, PPP1R3A, HDGF, COX4I1, CPNE5, TAFAZZIN, UBLCP1, POLDIP3, ZNF606, MZF1, TBCB, CARM1, SPHK2, PCMT1,
COG8, PSMG4, SEC14L6, GDF15, TOM1L1, SH3BP1, RPL18A, GMFG, H1-6, TRRAP, TYRP1, DCDC2B, YBX1, ELOA2, C1QTNF2, CBX4, SACK1H, UBD, CCN6, CACNA1I, CNN2, BBS9, TMEM200C, ARRDC2, TUBGCP3,
FAM187B, ATG4D, SYDE1, TMEM62, ICE1, NUF2, RPL13, CAMSAP2, NDUFB7, PCMTD1, SPAM1, PRR16, MTHFS, DACT2, MSLN, CLDN15, PRSS16, PEX3, AP1S1, CINP, ATP2B3, SARNP, ATRX, TRMT11, HIC2,
KCND2, TUBA8, EDAR, TMEM221, DKKL1, ZNF254, PKLR, KLHL10, RPL27A, NSDHL, MTNAP1, PRDX2, KLHL31, PRX, NXPH4, ECH1, RBM34, PNMA8A, SMARCD1, HBZ, KLK8, MYLIP, H4C9, SOCS3, ZDHHC23,
UXT, SLC16A3, MB21D2, OTOP2, CHLSN, DENND6B, ZPLD1, CATSPERQ, RUNDC3A, LGALS4, ZNF28, PROK2, TADA2B, TXNIP, IFNL3, ST6GALNAC2, GPR25, CST3, GTF2B, EEF1B2, BCL7A, NFYC, C1QTNF6, PRDM13, TMEM53,
CDC34, TXNL4A, ADAD1, GATD3, WFS1, CHRDL2, KCNH6, CPSF4L, UTP11, EDC3, H1-0, ARHGEF33, TBC1D5, RHBDL2, MAD2L1BP, ABCC6, TNRC18, THAP12, MYO1E, FSIP2, NOB1, TTC21A, TREM2, HMOX2, NAA25,
FCSK, KLHL35, LRRC73, WDR75, RABEPK, UQCRH, MRPL32, ZNF726, ZNF445, ATXN2L, LGSN, SWI5, ZNF382, IGF2R, TMEM203, TNIP3, PRAMEF12, NSMF, CASP14, ENTREP3, CCDC6, SLC25A28, ADGRA1, ADD3, DMAC1,
TMED4, H4C7, CNST, PPFIBP2, GLYR1, NOTUM, SAMD14, TSKS, RSAD1, SPTBN2, PBX2, ZNF548, CD164, WASF1, PPP1R1A, CCDC136, UBIAD1, DGCR8, TMEM43, MYPOP, CHTOP, UQCC1, PLPPR2, FBXW11, ABCB8,
LGALS2, ZNF30, SLC37A3, ZNF440, FN3K, LAMTOR1, RIMBP3C, RIMBP3B, SFXN4, ZMAT2, ENO3, TIMM13, NEMF, DBNDD1, CREBRF, EBI3, ZFP36, ZNF222, SMIM17, COX18, HEATR5B, FURIN, ASF1A, RPS13, STK35,
MYADM, PAPPA2, TEX14, SLC44A4, TMEM158, JMJD6, WDR81, DAGLB, ZBED2, TCP10L3, MED28, SLC25A46, RPL22L1, SPATA32, GGTLC1, AMPD2, HIPK1, ACAD11, IL17B, NOL7, NCOA7, HSBP1, GOLGA6A, GOLGA6D, H4C4,
GRIN2D, ZMYND10, ARHGAP27, MED17, RPL34, P3H4, RAI1, ITGB4, IL4R, RSPH9, MRPL12, OSBPL10, SLC39A2, DCXR, BCAS2, MED12L, STXBP2, COPZ1, HEBP2, MRPS26, TCF21, SUPT16H, ZACN, RASGEF1C, UNC93A,
PRC1, C4A, SPRYD3, NDUFAF7, DUS4L, KRTAP4-5, ARSG, LAX1, TBXAS1, MFSD11, KRT85, ZBTB1, ST20, RPL32, LSM2, SAT2, ENTPD8, TLE6, SPEN, ZNF106, IL36R, NUP133, SAP18, CAB39, IRX1,
SMG5, NME1, NUTM1, TMEM141, KCNH4, H3C11, UFL1, HECA, RAB7A, CKM, TMEM176B, MRPL18, STH, LETM1, CTNNA2, TMED1, HSD3B2, ZNF701, BMP3, RAMP2, CABIN1, NHLRC1, TMEM178B, S100P, PM20D2,
ATP6V0A4, THEMIS, TBCA, TULP1, PPP2R5D, SEC14L5, PLA2G3, RESF1, GRIPAP1, DCTN6, KRTAP3-1, RGS14, PODNL1, ADAMTSL4, CDV3, MRPL58, POLR2J2, POLR2J, MYOD1, LMCD1, FAM209B, LRRC59, HOXB7, SRXN1, CSH1,
VEZF1, ATP5F1D, ARMC2, VPS52, MBD3L1, B9D2, OPALIN, MRTFA, SNAPC4, TMOD3, LRP10, FILIP1, TUBB2B, GIMAP8, DMRT2, TMC2, MED4, NSG1, KRTCAP2, MON1B, TRIP6, FAM53B, RSPO4, NDUFB10, SACM1L,
SLC12A4, GPC5, APLP1, KCNK6, MRGBP, GPR52, ADD1, TAMM41, ZNF354A, GRK3, SEC22A, ZNF844, LTA, UBA2, GEMIN8, PBX4, SCAF1, ASXL3, PRKN, TNNI3K, MINDY2, RHEX, NDUFAF1, RETNLB, RPL35,
NOLC1, P2RX6, PNMA1, JPT1, MC1R, CDK2, HACE1, METTL2A, ATP4A, STAMBP, RBMX, GAGE12H, PAWR, SQLE, PRORP, GLCE, SFTA2, EID1, HMGA1, EEF1D, ZNF546, INSIG1, SIRT7, NIPAL4, KLC3,
AKAP8, CLASRP, POFUT1, MRPS2, KCNE5, COL12A1, STK26, ASPDH, H3C8, PIP4P2, ANKHD1-EIF4EBP3, CCDC167, MRPL4, TPGS1, RBM14, GGTLC2, MDC1, NHEJ1, RASSF6, SKA2, SPINT2, MRPL27, CYB5R5, IFNL2, SLURP1,
PELI2, FOXP4, SCRT1, ZBTB10, UNK, COMP, MGAM, SYNGR4, USP36, NUMA1, ZNF398, DEXI, CYP11A1, TMEM239, GTPBP1, TRMT61B, TRPC4AP, CLDN9, KRT79, SRSF1, AMZ2, MALSU1, NFRKB, GEN1, USP29,
QKI, CYB5R3, PFDN2, R3HDM4, THAP10, TXNDC17, ZNF875, AQP5, CYGB, S1PR3, MSL3, UBE2M, TGFBR3L, DPP9, CLDN18, SH3RF1, ZNF346, ASPHD2, DUS3L, MEDAG, ERVFRD-1, ADGRF1, CA11, VAPB, CACNA1H,
ZNF224, TRIM27, AMMECR1L, ACTB, MED1, SART1, PUSL1, SMPD2, CGB1, PIGH, NLRP12, DPT, UTP14A, SLC7A13, PSD2, SLC35F1, TFG, PPP1R27, SLC45A4, CAPNS1, LIPC, TTLL6, MIF, TOPORS, HS3ST5,
PTGES3L-AARSD1, TM6SF1, FAM174A, ATP6V0A2, ZFPM1, JCAD, STUB1, LTN1, CFC1, GLCCI1, EMC10, LGALS3BP, IL22, CASKIN1, FAM91A1, NREP, HPN, TOMM40, UTP23, TARS2, HSPA5, SH2D3A, GAK, GRAMD2A, MTRFR,
BAIAP2L2, RAB3A, INO80B, MCOLN2, TDRD1, RPUSD4, MTPAP, QRICH2, PCTP, PHF13, ANKRD17, TMEM253, MRPS22, SLC6A16, CDRT15, METTL17, UBA7, EVPL, NAXE, ABCA5, YJU2B, TM4SF19, PSMG2, CIMAP1D, TMEM213,
WTIP, OTUD4, NME6, IRGC, TUBGCP4, IPCEF1, AVPI1, KRTAP9-8, DMPK, ODAD1, AJM1, CHGA, MARK4, TMEM61, AHCYL1, INCA1, COX17, CYP27B1, ARMC12, ATP6V1G2, ZNF569, BLOC1S6, PYCR3, GJA5, PSG4,
TBX1, SERINC4, NPIPA3, RIPK1, ZNF566, DDHD1, TLX1, ZNF708, CUL9, SLC18A2, MIGA2, SLC35A1, MARK3, H1-3, TMEM150A, PRDX6, STMN4, GDI1, LAMA5, ZDHHC16, MTDH, ASPRV1, MRPL57, YIPF7, SLAMF6,
CLNS1A, NIT1, IQCF5, HCAR1, BMP2, ITIH2, MRPL24, ZNF667, TCOF1, UBE2L3, HRH1, LINC03042, BLOC1S5, CCN2, OTOP1, AKIRIN2, DLGAP2, GYPC, RBFA, B3GALT6, PCDHGA1, VCF1, MC3R, HID1, COL2A1,
SLC44A2, TDRD6, PKD1L1, MZB1, TRAPPC11, ELOVL2, CILP2, B3GNT8, NXT1, TP53TG3, TP53TG3C, TP53TG3B, PPM1B, METRNL, SKP2, SPOCD1, ZNF350, TSC22D1, WBP1L, HMGN2, NME2, ERCC1, GJA10, KRTAP5-1, TMEM184B,
ARL16, NXT2, AKNA, ZNF136, ZNF571, CIMIP4, ZC3H10, CCDC81, HSD17B8, ERLIN2, CSGALNACT2, RBM22, ETV4, EEIG1, PCDH18, MIF4GD, CROCC, FSD1, MRS2, ZRANB3, CLMN, OSBP2, ELOVL4, RECQL5, CDC25C,
ZNF76, VMAC, CSNK2A3, TCHH, MADCAM1, IL27, JMJD4, RING1, DPY19L2, ZNF93, GIMAP2, C1QL1, OR2G3, DLL3, ZBTB41, ERVW-1, TNRC6C, AGR2, PPP1R14A, THOP1, ZNF98, TFCP2L1, CENPS-CORT, FANCB, NEIL1,
H4C2, PSMF1, RANBP2, KCTD2, RMND1, LSM1, EEF1A2, GNA12, TMEM177, STYK1, EFCAB3, RBM10, GOLIM4, SNX14, CHAF1A, ZNF623, PICK1, TAF1C, EXOC6, ZNF559-ZNF177, H3C6, ZNF578, ZNF829, NOG, HMGN3,
CIRSR, NUDT7, OTOP3, ZNF451, TFAP2E, FER1L6, TP53BP1, TMIE, GTPBP3, TRNAU1AP, PLSCR3, TMEM259, WDR45B, VPS16, ZNF558, CASP8AP2, BEX2, CPAMD8, RPGRIP1L, SPANXN2, RNF185, GARIN4, BPIFB4, DAAM1, USP14,
ADGRL1, ARHGAP12, TUBG2, POLA1, HPCA, KLK11, LCA5, CADPS, ZSCAN23, GIPC1, METTL3, CCDC97, GRIN2C, SDE2, ITGA3, PLCG1, PRDM1, ACSL1, CCDC69, PPP1R11, IL21R, CENPN, TMEM9, SH3GLB1, TIMP2,
ANAPC5, MIR1306, LHFPL2, ABCC11, HOXB3, SDR42E1, GRAMD4, FAM50B, SLC17A3, CEP112, ENPP4, SSMEM1, ENKD1, EYA1, EPS15L1, ITGAX, COL5A2, PYROXD2, PSMC5, CNN1, KEL, SIX2, KRT28, STAG2, AQP8,
PYM1, MAT2B, MORN2, SRPK1, SLPI, CPNE7, BMF, TCF12, TMEM242, CELA1, KCTD5, MAPRE2, SCMH1, SATB1, LAMTOR4, SMIM24, OPN1LW, PRICKLE1, DDX17, CUL1, MRPL3, FKRP, TP53RK, SPRY1, SCN1B,
CLVS2, SEC61G, SSR3, FZD3, POLR3H, RAB4A, DEFB118, RAB1A, VIP, PRR25, TMEM219, TMEM204, ZNF208, PLPP3, EME1, ZNF284, XKRX, TMEM160, ZNF676, KLHDC9, TOPAZ1, HSD3B7, KXD1, SLC29A1, ZNF428,
TONSL, ACLY, LRRN1, TM9SF4, TEDC1, IQCH, ATP7A, SERPINB1, FASTK, C1QTNF9, ALK, MLKL, APOBEC2, CCL24, RASSF9, RTF2, GJA1, BLCAP, MLEC, BFAR, SLC25A32, RAET1L, POGK, CCM2L, IL40,
BCAT2, GYS1, FKBP10, HYDIN, MPP2, EXOSC9, E4F1, CHRNA7, FASN, MAPK3, SOCS6, SLC16A6, ECT2, NANOS1, EVL, ME1, SLC35G3, PARP12, MRPL55, GJC1, GFOD2, TBC1D23, COG7, CCT6A, RPF2,
SLC4A1, GDF7, CDK9, KRT9, LILRA4, MRPL47, SH3GL1, P2RX5, TRIAP1, TPMT, ANKLE1, FGFR4, TBCC, MNDA, HSPB6, GRSF1, PATL1, NPBWR2, PSCA, BAG4, BLOC1S1, TXNDC5, LY6G6C, USP24, QSOX1,
UBXN2B, SDHC, DNAJC9, TFPT, S100A7, DST, POLR1B, PCDHGB7, MYH7B, FCER2, ALKAL1, ETHE1, OR4K14, VN1R2, TNFRSF19, SRGAP3, HPD, CLEC17A, TSPAN33, KLRG1, ADRB1, PAK6, ENPP7, POLR2I, MTIF3,
TMEM143, RAB4B, PLPP4, TRIP13, PTPN9, RARRES2, RRAGD, SPDYE2B, CENPB, NAGS, FAM114A2, KIAA0319, CCDC85A, PARP10, TBXA2R, SPG11, RAD1, TAF5L, VPS53, TMEM74, F11R, SCAMP3, RBMS3, SERINC3, CHAC1,
PCSK1N, ZFP28, METTL18, GLT8D1, ZHX1-C8orf76, INSIG2, AHCY, RIPOR1, USP54, CRIP2, TMEM38A, SGCG, SNCB, NOL11, ZNF493, SPATC1, FANCC, EXOSC5, UBL7, METTL24, IL11, NALF1, SLF1, LGI4, NWD1,
FAXC, SUMO2, CBARP, SOX9, SLC61A1, RWDD2A, FGFBP3, RDH13, RMI1, ZSCAN29, KIRREL1, RAB39B, COQ5, ANO4, SCNM1, RSRC2, DBI, HSPE1, PRSS58, SAMD5, LY6G6D, ZNF536, GATAD2A, PARS2, HMOX1,
CAVIN2, FA2H, KLHL11, AIF1, ASPHD1, NR2C2, COA4, CTU1, ATL2, GAST, SMIM22, HMGXB4, MAGED2, OPN5, EFNA2, SFXN5, GNG13, C1orf56, DIP2B, JPH2, FANCE, XXYLT1, GINS1, CCNJL, ZNF304,
LIPE, STOML1, APOC2, RTN4R, ZNF286B, ECI2, ITPKC, GIP, LRRC42, KANSL2, EMC7, MYOZ3, DCDC2, TAFA2, RANBP9, LSM4, HIVEP2, DCBLD1, PGM1, SPP2, CCDC180, PGD, PDE4A, GNPTAB, GTPBP8,
GET1, CLDN4, CACNG6, CORO7-PAM16, CORO7, ELL3, TSSK6, RPL10A, YRDC, PLAC1, STK10, KIR2DL4, TRMT6, DERL2, OGDHL, GALP, AMDHD1, ACE, CRIPTO, DCAF5, WNT4, LLPH, RABAC1, SNRPD3, DHX8,
DENND1A, C2CD5, MEFV, ENO2, INPP5J, PTGER3, TBX2, HOXD1, SIGLEC7, SIRAL2, FHIP2B, CFAP45, ZNF431, AADACL3, C22orf46P, PPFIA3, APOE, COQ7, TSR2, ELAC2, DCN, PLPPR3, MAP1LC3A, SERINC2, USP15,
TAF4B, TCP11X2, CARMIL1, OTOR, SH3PXD2B, REEP2, SAP30L, UNC13A, MRPS34, PAQR7, HLA-DQB1, ACTL9, AICDA, KLK4, PCDHAC1, LMNA, DDN, TRERF1, OLFM4, ZSCAN18, CADPS2, TRAK1, VPS28, LIMS1, TMEM125,
SYP, HLA-DMA, TMED7-TICAM2, TMED7, IQCJ, GPX6, COL4A3, ATOSA, AFF4, ZNF177, TACC3, CHST11, PIAS4, SLC16A8, CST8, TOP2B, HGSNAT, SNAPC1, BTBD7, GPLD1, SLC15A1, ZNF615, RASSF1, TFIP11, CHTF8,
RPL39L, VSTM2B, DOCK8-AS1, CYB561, NODAL, SDC4, LIPT2, BCAS1, AKAP6, RNASE4, PAK2, ITGB1BP2, ZNF625, MCC, EFCAB7, CCER2, CLIC1, TGFBR1, TSPAN15, PLPP7, CCSER2, MRPS5, ITGA2B, ZNF671, ZSCAN5A,
PEX11G, WFDC8, PTGER1, CRYZ, ZNF563, FAM229A, ZNF581, PTCHD4, AGMO, VPREB3, TMEM184A, ZCCHC13, LITAF, EXOC4, SPATS1, RETREG3, ZNF521, MRC2, UTS2R, SYNPO, KATNBL1, PTK2, SNAP23, WASHC3, XAGE3,
CLIC5, MBOAT7, GOT1, HERC2, XPO4, ASCL3, C1orf198, SPTAN1, GYG1, EYS, HNRNPC, DRP2, ZNF227, JAKMIP3, CYP1A2, HSPA14, CLPTM1, TLL1, GPCPD1, EPYC, ACSM2A, RPRML, LIN9, GDF6, COL21A1,
ZNF816-ZNF321P, GNL3L, SACK1B, RNF144B, NXPH3, S100A7A, TFAP2A, CHIA, C1QTNF1, LAPTM5, H2BC9, GOLGA6C, HNRNPH1, PMP22, TMPRSS6, ZNF628, GID8, TEX261, H4C5, MTCH2, NRSN1, REXO2, DNAAF9, OSGEP, ABCC3,
ASB1, ZNF568, HYAL1, SLC30A3, FRG2, MAGEA10, XBP1, DHFR2, RAB11FIP3, SPACDR, HACL2, METTL23, PATZ1, SHMT1, RAB8A, KRTAP4-8, MPP3, PARD6B, MYH7, NKAIN2, TAF3, TSPAN6, JAG1, RFX6, ZSWIM4,
CD300LD, SHISA2, TNFSF14, SERPINA5, H2BC26, PHTF1, SLCO4A1, YTHDF1, CHD8, CEACAM1, LRRIQ3, SLC39A8, DEAF1, H2AC4, CYP4F22, CITED2, DRAM2, NOTCH3, FAM161A, DNA2, AK9, TRPC5, ASB17, ATP6AP2, ARHGAP45,
ANKRD35, RAB11A, BRMS1L, CRX, ZYX, COX4I2, MORC2, ALDH1B1, REEP1, TBPL2, PCDHGC3, MRPL20, DLST, ASAP1, MRM1, ZNF213, HMG20A, SCYL3, KHSRP, MRPS24, CLN5, PCDHB10, RNF135, EIF4E1B, ZNF565,
B3GALT1, ASTN1, HLA-DQA2, NYAP1, RBAK-RBAKDN, PAG1, PLEKHN1, GOLGA2, KCTD9, ZNF610, ZNF682, LRPAP1, SDHA, TMEM171, ZNF23, NUPR2, RASD2, MPV17L2, SCGB3A1, KGD4, ANKRD40, SLC25A31, GGNBP2, SKIC8, DNAL1,
SNAP91, EIF2S2, GAL3ST1, SYCE3, TTLL2, ZFP36L1, DOCK7, TRMT13, LSM8, SESN1, NCR3, TMEM150B, MED19, FAM8A1, NAALADL2, LZIC, AMER2, TRUB2, H2BC11, DRC12, ZNF556, REXO1, CEP85, H2AC13, COQ10A,
REPS1, RPL5, CDYL, SBK1, MROH1, TMEM14C, ZNF654, ZBTB47, BAIAP2, LMNTD1, TGFB1, CNPY2, MKNK2, CMTM3, CD81, ARHGAP26, SOX21, SLC26A1, CLEC11A, MIR1-1HG, CLDN2, RELB, EMB, KRT73, PGBD1,
GATA5, PABPC1L, BCLAF1, GID4, ADAMTSL2, CCDC85C, MYPN, SCAF8, ANKRD54, ZSCAN22, PRR13, ARL9, FXYD7, OTOA, ZNF648, GPR75-ASB3, CYP4F12, RBPMS2, HLA-DPA1, EID2B, CERS1, NR3C2, TMEM107, PSMD6, SSR4,
FSIP1, FGF1, PCDH1, RAC3, CEP68, QPCTL, TFB1M, KRTAP4-2, ADIPOR2, RBBP8, ARL8B, MCM10, ZNF347, ZNF155, HECTD4, SSR1, PRSS35, DHDDS, ZSCAN31, MSC, RND2, CCDC137, IFITM3, NUP155, RAB13,
DNLZ, PPP1R3D, GOPC, SELENOI, FAM3A, SLC25A43, EVC2, ANKRD13C-DT, KIAA1217, MMP11, PCBD2, DPY19L1, TOB1, GMEB1, SEMA4B, HDC, PEX19, CLECL1, SPDYE2, CCPG1, UBE2Z, SLC3A2, MMS22L, CHST12, HPCAL1,
ARHGAP39, MXD4, MAP7, OBSCN, SSBP1, BCDIN3D, GALNT16, GJB5, GAPDHS, H3C1, BUD13, MYOC, PNPO, TAB2, APLN, GSK3A, TOMM22, AGAP7P, TLX3, CD79B, PCBP4, FAM170B, MRPS9, TAC3, CBX8,
NDRG3, PELP1, POU5F1, PINLYP, NELFCD, PEX7, CAPZA2, TMEM81, GCAT, MOCOS, ZNF425, WNT9B, CHST15, PRPF39, MICAL1, GPR148, LYPD2, LRP5L, CAPN12, PLAUR, LCTL, STAT4, NFU1, SPAG4, TBC1D20,
NDUFC1, TPT1, ACP5, ARCN1, PERP, HMGCLL1, KRT74, NOS2, EEPD1, CFP, APCS, UCN, MAD2L1, NFKB2, UBE2T, LRRC26, TNN, SESN2, SGK2, ZNF234, PER3, NDUFAF2, ZNF318, DPPA4, AHSP,
SQOR, MAGEB17, SPATA2L, RPS11, RASGRF2, TCEAL2, CD2AP, NDUFAF5, KIF23, GIMAP5, NOVA2, BPIFB2, CXCL17, KATNIP, SCO2, TASOR2, CT47B1, DDX19B, MTO1, ARL6IP1, CES3, CCNT1, GBP2, ZNF267, TBPL1,
SCFD2, MGMT, IFI16, RGL2, G6PC3, GPR88, LY86, H2AC17, HRK, CLDN23, TRAPPC1, LST1, MAP1S, TREX1, ZNF223, CD300E, C9orf78, DSTN, TBL2, RFXAP, PCDH17, VPS36, ARIH2OS, C16orf89, ASB3,
GPRIN3, ZCCHC3, SMG9, CENPH, B4GALT6, ACBD5, PER1, TMEM200B, NLRP9, ARHGAP29, CDC5L, ZNF384, FUBP1, NAGLU, C8orf33, LMX1A, DNAJB1, ST20-MTHFS, RGS12, CEACAM7, IGFBP5, RRBP1, ZGLP1, RPS19, CKLF,
ZFX, FGF7, CAPN3, GUCY1A1, ANGPTL4, ZBTB9, CYTH1, SLC22A2, TOGARAM1, ACP4, TWF2, SETD5, TCAP, FAM107A, EXOC8, IL12A, TMED3, FBXO27, RFXANK, TMEM205, DNAJC5B, RBM46, SLC30A10, AARSD1, UTF1,
SLC25A2, RFPL4A, RFPL4AL1, RBBP8NL, LARS1, C1orf226, NIBAN3, 43720, CHPF2, DNAJC14, CRISP1, ELMOD2, SLC35E4, SHLD2, IRX3, TYW3, KLHL33, FYB2, ROPN1L, TDP2, TVP23C, EEF1E1, FAM3C, CNFN, TMEM238,
AFG3L2, TXNDC11, CA12, KRT33A, NUP160, PI4KA, KLK14, FAM3B, EIF4G2, ALS2CL, RFPL1, VAT1L, KIAA0513, FBXO7, ADAMTS10, LYZ, TIPIN, GSTA3, GRK6, MISP, FIG4, INSR, MBD6, CDS1, DPEP3,
NAGPA, GREM1, RAB3D, GPA33, CDH5, ARHGEF10, ZNF770, ZNF184, SLC2A13, MND1, ZNF320, RPS12, UTP6, SNAPC3, KRT1, SLC25A44, GAA, DNAJC22, TARS3, HOXB5, TCEA1, BST2, NAT14, HSPA4L, SCG3,
LY6G5C, SNAPIN, PTH1R, SSC4D, SETD2, SIGLEC14, TMEM186, AKAP17A, C5AR1, HLA-E, IRAK1BP1, GZMM, ANKRD27, CD300C, MICALL2, MYDGF, SYNDIG1, THADA, STRC, CHSY1, B4GALNT1, BCKDK, UNC80, LYZL2, FAM25G,
GCOM1, SPTA1, SYNJ2BP, ABCG2, COL4A1, SRI, SLC1A5, CRISPLD2, HOOK1, ICAM2, BTN3A1, SMLR1, PSME4, SLC38A11, ANAPC11, CNTNAP1, SLC13A1, ATP6V0E1, UCMA, SLC8B1, ACCSL, COL4A5, NAA80, LYPD4, EXO1,
KCTD15, TDRD3, KAAG1, RPL29, PEBP4, ITGA6, BACH2, ADGRB2, TAF6, DYNLL2, FAM204A, SNUPN, TBCE, FAM107B, EFCAB13, VPS54, USP3, PIK3IP1, MTRES1, LUC7L, CISD2, SKI, GPAT3, ZNF583, COX15,
FHIP1A, SF3B1, WNT8B, CHST6, DHFR, CLEC2B, TDRKH, ZNF800, GARNL3, ZNF737, ATG2A, ALOX5, HSFX2, KANSL1L, VCX2, RGSL1, COP1, GRHL3, HEXD, CES1, MLF1, PLK5, CEACAM5, PCED1A, ARMC5,
SPIDR, NOMO1, GM2A, LATS2, EIF5A2, COL3A1, SRRM4, DSC1, PSG6, MRPS10, TMEM65, SLC17A5, C8orf82, GOT2, H2BC1, LAPTM4A, CAPN15, ZBTB8A, CEP57, COL4A6, TXNL1, SLC4A8, GPR161, OR6F1, TFAP2D,
CADM2, PKD1, FUT6, TLK2, PRKCG, MAEA, CLEC5A, S100PBP, GNG8, LRATD2, SMG1, RBL2, STYX, ALG13, TAAR6, SLC39A10, HNRNPA2B1, MYF5, CDH18, PPIL6, SAXO6, MIIP, IL7, ZNF426, SBDS,
HSPB8, CCSAP, TOM1L2, LYPD3, SACK1D, PIK3C2B, RECQL4, FGF18, REG1B, POTEF, H2AC7, DNAH2, CASKIN2, NR1D2, NAA35, MYOM3, DIMT1, PAGR1, ZFP14, OSBPL9, CYC1, TPI1, CDK13, LCK, ZNF391,
NKIRAS1, TBX4, LEPROTL1, SLC7A4, SVBP, NUTM2A, TPM2, TMEM45B, H3C12, IRF3, ITPRIP, PRSS1, ZC3HC1, BAG6, LPA, MED21, ZKSCAN4, OR2L13, KCNN4, KRT27, MTERF3, TSLIG3B, MYT1L, SLC25A24, ZNF212,
NOP10, PLA2G4D, GLRX3, MRPS18B, PSMA1, EDEM3, USP39, NDUFB8, KDM4E, SPANXN3, POLD1, ETFA, MTCP1, HNRNPD, COMMD5, KAT14, SLC27A5, ARRDC4, NUBPL, KDM1B, NSUN3, BRD4, PRODH2, BLOC1S2, TEX101,
TCF3, KLHDC3, WDR48, NUB1, ZNF416, SENP6, ITPRIPL1, AFAP1L2, SON, ARPC5L, DNAJB9, CFAP69, PLEKHG2, GFRA1, LIMCH1, APOBEC3C, ZNF276, MEX3A, SCGB2A1, LRRC37A2, ZNF526, EXT1, SPAG7, WNT3, MAGEC1,
PLLP, MORN1, CD34, KLF13, GPAT2, MATN1, CDKN2D, SIAH1, TEX13B, TEX28, RNF215, PPP1R18, SSX7, PCP2, ABHD4, ENO4, DYNC1LI2, ZNF420, TVP23A, ADGRE3, VAT1, PTRH2, ADH1A, IER5, MAP7D2,
TRNP1, MSANTD1, SMAD7, RNF4, HEPACAM2, PACS2, ZNF335, CCDC60, JPT2, SF3B4, KCNK7, WFDC6, CELF6, FCRL5, HSD11B1, PEX2, DPH1, KLC4, ISCU, TAS2R30, BEND2, ITGB3, SMG7, ZNF45, NEFH,
DPH6, TARM1, ECI1, EPC2, DDI2, TCF20, IDI2, DHRS13, ZNF473, SCRG1, PDK2, SRSF11, CYP3A4, IZUMO2, PWWP3A, MCCD1, LNX1, PLEKHG1, TFDP1, DHX29, AGAP4, KLK9, HEATR6, PRR22, DRC5,
ITCH, FOXJ1, ATP6V0E2, FUNDC2, DNAI2, MRPS18A, NCCRP1, TXNRD1, CFAP184, C14orf180, ACVR2B, RIT1, SH2B1, MYL2, MRPL10, FLACC1, PLIN1, APOC4, ZNF20, SPX, CDT1, ZNF543, NUDCD3, ZNF627, PCDHA8,
TIGD7, COX20, GLRX5, SPANXB1, CDH24, NIPA1, ROGDI, ZFP90, SUCLG1, CCL4, GSTM4, GNG4, ACTR8, NEUROD4, DUSP16, PLAT, SNX11, FANCD2, SEMA4A, COX7A1, MECR, GPR83, LRPPRC, SGK1, DACH2,
DUOXA2, MRPL30, LRRC75A, INTS6, ARIH1, NACC2, NHLH2, ADGRE2, TFAP2B, ZNF837, CLDN1, THUMPD2, PARP6, DSE, MTNR1B, SMPD4, ZNF813, KLK10, ERH, FTMT, PRTN3, FXYD1, ONECUT2, PPIG, GTSF1,
FMR1, ATMIN, USP32, CREB3L2, APOLD1, RB1CC1, PXMP2, RPS29, PEX13, DNALI1, C2orf78, LRRC37A3, DUSP29, POTEH, MGME1, NUDT5, PFDN5, FARS2, SLIRP, SUOX, NDE1, PRAMEF17, RBFOX1, FCRL1, RRAS,
TOE1, CYP24A1, FTHL17, CCDC62, AMIGO2, GATB, ZNF497, ALG2, VWA8, ATP1A2, CCDC127, GSN, PSMA3, RPL10, STK4, CACNG5, EDEM1, PEX14, NMUR1, TCP10L, MR1, ARHGAP11A, ABRA, SFRP5, TMBIM4,
FRMPD2, SPRR4, STK36, GPSM3, CYTL1, SPMIP8, DYNC1H1, MKKS, STXBP4, TNPO3, USP18, NPHS1, LIF, SMIM9, SLC9A5, GDF10, SKAP1, ALG1L1P, FIZ1, GALC, PDC, SMCO4, ZNF879, DUSP11, MYO5A,
CYSTM1, MPHOSPH10, SBNO2, LRRC4, LILRA6, LINC02902, AKR1C1, LRP11, PDRG1, BOLL, TRIM58, MTMR1, CABP5, ZFTRAF1, BAMBI, MTMR6, ZNF576, PTPN11, TMEM106C, OLAH, GRB2, RSBN1, CTDSP2, ASCL5, ZNF84,
VMA22, ZNF709, BTN3A2, SQSTM1

Cells: HEK293T (Embryonic Kidney Cell Line)
Setup: Timecourse, 15 Days, Wnt3a conditioned medium 5.0 %
Phenotype: protein/peptide accumulation
